VN1R5 knockdown 96h MCF7
Homo sapiens, Enrichr library L1000 Kinase and GPCR Perturbations

Set type: genes differentially expressed after knockdown, knockout, mutation or overexpression of the named gene
Resource: https://clue.io/

Up-regulated or higher (300):
AANAT, ABHD18, ABI1, ABRAXAS2, ACTB, ACTL7A, ADM2, AGRP, AMT, ANGPT4, ANKLE2, ANKRD17, AP5S1, APOO, ARHGEF1, ARHGEF2, ARR3, ASB7, ASCL3, ASIP, ATP10A, BABAM1, BCAN, BRINP2, BRINP3,
BTN2A1, C1orf159, C1QBP, CA5B, CACNA1B, CADM1, CAMK2A, CANT1, CASP9, CBX8, CCDC15, CD300C, CD86, CDC40, CDH1, CEACAM3, CETN1, CFAP74, CFL1, CHAF1A, CHEK2, CHPF, CHRM3, CHRNA10, CLCF1,
CLDN16, CLOCK, CLP1, CNR2, CROCC, CST8, CYCS, CYP2C19, DAZAP1, DCT, DDX31, DGKG, DHFR, DHX35, DMAC2, DMWD, DNAH17, DOCK1, DRD2, DRD5, DSTNP2, DUS2, ECHDC3, EDRF1, EFNA5,
EFR3B, ELL, ELOVL5, ENOPH1, EPB41L5, EPHA3, ERCC1, EVL, FAAP24, FAM20B, FAM234B, FARP2, FBXO24, FHOD1, FOXJ1, GABRB2, GATD3, GBX1, GDF9, GJA8, GJB4, GJD2, GPR137, GRK2, GRPR,
GVINP1, HAND1, HEYL, HLA-DOA, HLA-DRB6, HNF1B, HNRNPUL1, HPS6, IFNA17, IFNA21, IFT122, IL17RB, IL22, INCENP, INE1, IQCK, ISG20L2, ITGB8, KCNJ1, KCNQ3, KHSRP, KIR2DS3, KIR3DL1, KIR3DL3, KLHL28,
KLHL35, KRT35, KRT38, LCMT2, LIMK1, LNPEP, LOC100272228, LRRC40, LTN1, MAMLD1, MBD4, MC5R, MCCC2, MDN1, METAP2, MGRN1, MKLN1, MPC2, MPP3, MRPL24, MRPS12, MTREX, MUS81, MVK, MYOC,
MYOD1, MZF1, NAA11, NCALD, NCR1, NDC1, NDST4, NDUFAB1, NDUFAF4, NEUROG1, NFIC, NKX3-2, NOP14, NOS1, NPAS2, NPTXR, NTRK3, NUCB2, NUS1P3, OCRL, OR1G1, OR6A2, OR7A5, OR7E47P, OSBPL10,
OSBPL1A, P4HB, PACC1, PAIP1, PAM16, PDHX, PDXK, PER1, PFDN6, PHLDB1, PICALM, PIK3C2A, PIP4K2B, PKNOX2, PLAAT2, PLEKHJ1, POLR2H, POLR2J4, POLR3E, POP1, PPP2R1B, PRAMEF12, PRDM12, PRM1, PROZ,
PRPF31, PRRC2A, PSMC6, PSMD11, PSME3, PTBP1, PXMP2, QPCTL, QTMAN, RAB4B, RANBP9, RBMS2, RFC1, RFPL3, RNASEH2B, RNF146, RNF167, RNF185, RPGRIP1, RPGRIP1L, RPL13, RPL24, RPL32, RPL41, RPLP0,
RPS16, RPS18, RPS19, RPS23, RPS24, RPS29, RPS3A, RRN3P1, RUVBL2, RYR2, SCAND2P, SCCPDH, SCD, SEMA3G, SENP3, SENP5, SH2B2, SHPK, SHTN1, SIGLEC7, SLC25A32, SLC29A3, SLC38A10, SLC4A5, SLC5A7,
SLC67A1-AS, SMAD5, SMARCD1, SNRPA, SNX1, SNX29, SPTLC2, SRGAP3, SSBP2, SSTR2, ST13, STAMBP, STX1A, TAF7L, TCF12, TEFM, TESK2, TGDS, THTPA, TMEM14B, TOB1, TPSG1, TRPV5, TSNAXIP1, TUB,
TUBA3C, UBE2A, UCHL5, URB1, UTP18, UTP6, WDR76, WIZ, WNT2B, WRN, YBX1, YIF1A, ZBTB40, ZC3H7A, ZCCHC4, ZCWPW1, ZIC3, ZIM2, ZNF10, ZNF207, ZNF337, ZNF552, ZNF587, ZNF692, ZSCAN32

Down-regulated or lower (300):
ABCD2, ADAMTS20, ADCY10, ADGB, ADGRF1, AKAP5, ANKRD12, ANKRD34C, ANTKMT, AOC2, AP2B1, AP4E1, ARAP3, AREL1, ARHGEF12, ARID4B, ASIC4, ATAD2B, ATP1B4, ATP2C2, AVL9, BAG5, BAIAP2L2, BCAP29, BEAN1,
BPESC1, BRF2, BTF3P11, CAD, CADM4, CALCR, CCDC144A, CCDC28B, CCL16, CD28, CD38, CDH12, CDH20, CDKL1, CDKL5, CEBPB, CERNA1, CFAP43, CHD5, CHML, CHRNB4, CIAPIN1, CLCA3P, CLDN9, CNPPD1,
COG5, CRYBA1, CTAGE1, CYP3A4, DCLRE1A, DERL1, DGKE, DIAPH3, DMC1, DOCK5, DOK4, DPH5, DSN1, DUS4L, EFEMP2, EGFL6, EHF, EHMT2, EMILIN1, EPM2A, ERGIC3, ESF1, EXOG, FABP2, FAM135A,
FAM163A, FGF8, FLJ13224, FLT3LG, FOXN3, FPGS, FSCN2, FSHB, FTL, FZR1, GARNL3, GBF1, GCM2, GLP2R, GNGT1, GNL3LP1, GNRHR, GSC2, H2AC15, H2AC16, H2BC11, H2BC17, H3C10, H4C1, H4C2,
H4C6, HABP4, HEXA-AS1, HIRA, HNRNPA3P1, HNRNPH1, HPR, HPS1, HSPA4, IBSP, ICAM1, IFNA1, IFNA5, IFNA6, IFNA8, IGH, IGHA1, IGLV6-57, IL12B, IL26, IL36G, INHBB, INSRR, IQGAP1, JAK2,
JMJD6, KCNC2, KCNN2, KCNV2, KDELR3, KDM4D, KIF24, KIR3DX1, KLHL36, KLRD1, KNL1, KPNA3, KRT32, KRTAP2-4, KRTAP4-7, LAG3, LARGE1, LARP4B, LCE2B, LDLR, LGALS9, LIME1, LINC00837, LMAN2, LMO7,
LOC100127886, LOC100131532, LOC1720, LOC399904, LOC51145, LORICRIN, LRRC14, MAGEB3, MAGEL2, MAGOH2P, MAK, MAP2K5, MAP7D3, MAPKAPK5-AS1, MDH2, MDK, MGAT4C, MGC4859, MIA2, MLYCD, MMP11, MMP20, MNMIP1, MSH4, MST1,
MTHFR, MTHFS, MTSS1, MYH14, MYL3, N4BP2L1, NCAPH2, NDOR1, NECTIN1, NIN, NMRK2, NPEPL1, NRBF2, NRDE2, NSD3, NSUN7, NT5C, NUFIP1, OGG1, OLAH, OPRM1, OR2F1, OR3A1, OR5I1, OR7C1,
OSGIN2, P2RX3, PADI4, PAPOLB, PAWR, PCDH11Y, PCDHGA10, PDE6A, PLPPR3, PMCHL1, PNMA2, POU3F1, POU3F4, POU4F2, PPEF2, PPP2R2B, PRDM9, PREX2, PRR16, PTH, RALGPS1, RAVER2, RBMXL2, RFPL1, RGS3,
RHCG, RIF1, RND3, RNF2, SBSPON, SCN11A, SEMA3E, SIGLEC8, SLC15A1, SLC22A17, SLC25A31, SLC28A2, SLC37A1, SLC4A1AP, SLC7A1, SLC9A1, SLC9A7, SLURP1, SMAD3, SMARCAL1, SMPD1, SMURF2, SOX1, SP3P, SP4,
SPACA1, SPATA31C2, SPO11, SQSTM1, SSR1, SSTR5, STAMBPL1, SULT4A1, SYCE1L, TAF1, TAS2R7, TBC1D29P, TBKBP1, TBX4, TEX12, THAP10, TIMM23, TMEM109, TMEM238L, TMOD2, TONSL, TPO, TSBP1, TTTY2, TXNDC9,
ULK4, UNC5C, UNC93A, USH2A, USP14, USP53, UTF1, VENTXP1, VEZT, VPS28, ZBP1, ZBTB6, ZFP30, ZFR2, ZFTRAF1, ZHX3, ZNF12, ZNF134, ZNF157, ZNF200, ZNF217, ZNF234, ZNF324B, ZNF334, ZNF674
